Organism: Homo sapiens
Source: Harmonizome dataset LINCS L1000 CMAP CRISPR Knockout Consensus Signatures
Set type: gene perturbation
Association: gene-gene associations by differential expression of gene A following perturbation of gene B
Measurement: gene expression by L1000 assay

Increased expression (250):
LCN2, ARID4A, GLOD4, SCG5, BST2, DHRS2, LGALS3BP, PHLDA1, PLK2, WT1, MBD1, ICAM2, CCL20, LAPTM4B, SVIL, STK10, LYPD1, CXCL8, LGALS13, NR4A2, RGS1, SERPINB2, NVL, KYNU, KCTD12,
FZD6, SOAT1, PEG10, IFIT1, RNF167, CASP10, DNAJC12, ATF3, STAT1, HERC5, MLPH, IFI44, CLGN, LPAR6, BIRC3, PDGFC, CFB, AFP, RNF144A, MDK, PDZK1IP1, TM4SF1, POLG2, SELL, CD69,
PLAAT4, SLC19A2, LCP2, SCUBE2, TSNAX, MX1, TNFRSF10B, TNFSF10, CCL5, STUB1, AKR7A2, SP100, TNIP1, SORT1, MAL, BMI1, DUSP5, BCAS3, RNASE6, GPR183, TNFAIP3, AHR, ARHGEF3, CPVL, IL6ST,
GPX3, IGFBP4, BTN3A2, HSPA1A, MSRB2, GLIPR1, IFI44L, SAMHD1, ZDHHC6, PTGER2, PIP4K2A, TMEM38B, CD3D, SORL1, CDC42EP3, PCTP, TRIB2, SEC31A, RPS27L, SELPLG, CHST11, ATP6V0B, G3BP2, SMS, ARMCX2,
YME1L1, S100A11, TSC22D1, PLAT, LSP1, SPAG1, RHOB, CALML5, AKR7A3, ARCN1, IL10RA, CXCL1, ACP3, RIN3, TRPV2, ZFP36L1, CTH, LY96, IFNAR2, PYCARD, CXCL5, FOSL2, NSG1, TNFRSF1B, TADA2A,
NAT1, ALB, LIPT1, LBH, MX2, ORC4, SH3YL1, TMED5, DUSP10, LAGE3, MYO1F, ALCAM, TFF1, RBM47, VAMP8, ITPRID2, MICU2, MSLN, FOSB, PSPH, DEGS1, ZNF266, OSTM1, TOR1AIP1, PPP1R15A,
NOTCH2, RRAD, TUBD1, CASP1, SPRY1, DEFB1, TNFSF4, SUCO, SH2B3, ZNF91, RNF11, KRCC1, XPNPEP1, PPP2R3C, SPOCK2, CETN2, ISG15, MGST2, APOC1, IKZF1, TFPI2, MUC16, CD300A, ITM2A, PIK3CD,
ZZZ3, PSMD10, BTN3A3, WDR26, NGRN, SUPV3L1, HLA-F-AS1, ENOPH1, ENC1, IFIT3, DES, CD86, CITED2, GPR65, PBX3, TTC19, BCHE, VGLL4, GALNT14, NSL1, RPS6KA3, ESR1, SNAPC1, PNMA1, NKG7,
TSPYL5, TNFRSF25, MAST4, AP1S2, ELK3, RRAGD, ARHGAP15, F2RL1, MYO1C, PLEKHB2, COG7, IFI27, CTBS, MGAT2, IL1A, ITGAL, ATIC, GATA6, M6PR, ALDH3B1, SIX1, PMEL, ITGA4, MYCN, IARS2,
SH3GLB1, CTSS, CD48, ZNF593, WDR12, DDIT3, LGALS2, SRPX, ATRAID, LAMP2, FN1, SLC39A8, NIBAN1, EVI2A, CD34, FGFR1, HMOX1, CD1D, LIF, OAS1, IFIH1, DLK1, RIPK2, OSBPL8, RCOR3

Decreased expression (249):
CASP2, MAP7, CHI3L1, USP7, EIF2S3, SERPING1, SELENOP, FGFR3, SERPINB5, COL5A2, STK39, CARMIL1, ENPP2, MMP9, ADM, SLC16A1, CIAO3, ARNT2, MTCL1, ASPN, MMP12, PERP, PTK2, TPD52, SLCO4A1,
TMSB15A, GLUL, HNRNPL, GNAS, SPOCK1, CEACAM5, C1S, IGFBP5, CYP26B1, ID1, GPNMB, CPA3, FASN, TIMP3, GOLGA8A, LPAR1, MME, CA2, SCRG1, PLTP, NRN1, RGCC, SCD, CFD, RCAN1,
GRIA2, EIF5A, HPGD, MS4A1, SCD5, TFF3, CCL18, CP, MFAP5, MSX1, COMP, HILPDA, TCF4, BLNK, CPE, HSD17B6, SLC6A8, KCNJ2, ARHGEF12, NUTF2, COL10A1, HEBP2, COL3A1, PAX5, COLEC12,
CEACAM6, GPR37, C1R, SCGB1D2, OPHN1, NEAT1, NDRG1, DCN, PCDH9, STOM, MXRA5, TUBB4B, TNFAIP6, PSD3, LITAF, TMEM176B, CYB5R2, HEPH, LUM, CLU, ADIRF, SEC62, VAMP1, LMO3, NDRG2,
EFEMP1, NNMT, SNX11, HSD11B1, CBX1, SLC1A3, INSR, DDR2, LOX, MFAP3L, GRHPR, EMP1, TIMM22, TPSAB1, SLC2A5, IDO1, ALDH5A1, PFKFB3, SDC1, SPARCL1, LGALS4, H1-2, SLC26A3, MRPS16, VSNL1,
CDH3, TRPS1, S100A8, CDO1, RGS13, HDHD5, ACKR3, PER2, FBN2, KRT6B, CHKB, AQP4, SLC7A1, PSG5, SELENBP1, TSPO, IL1R1, TENT4A, CYFIP1, SEC14L1, AQP3, ALDH1A1, NDUFV2, PRKAR2B, PLPPR4,
PLA2G2A, KRT6A, F13A1, DPYSL3, SLC24A3, GRK5, OLFM1, KLF5, RIMS3, STT3A, SSR3, PMP22, RTN2, ALOX5, PTGDS, PTCH1, ID3, BEX1, CDH17, PPL, AEBP1, CSF2RB, CYB5A, LOXL2, FZD5,
TCTN2, HMGCS2, MAPRE2, GALNT12, DDX17, HMGB1, FOXF2, CEMIP, SPRR3, CADM1, PLCG2, SIRPA, CEACAM7, CHEK2, KRT17, GPI, ECM2, CXCL9, PNISR, NEBL, FXYD3, MBOAT2, KRT19, ATP1B3, CCL19,
ORC1, MAGI2, SEMA4A, FOXO1, CLCA4, TESK1, CTNNA2, FUT9, GSTP1, PALM, ASPH, MKNK2, FBLN2, APLP2, SHC1, PGAM1, GALNT2, POU2AF1, DRAM1, PRTN3, ACOT13, CTNNB1, EZR, FKBP4, SEMA6A,
FBLN1, LEFTY1, SLC2A1, COX16, SLC38A1, CFH, KIAA0930, C14orf132, PRAME, TNNT1, TMEM176A, VPREB3, ATP2B2, NR1H3, KRT20, GPSM2, SREBF1, IGFBP6, TUBB2A, PLPP3, AP3S1, DIO2, PLXNA1, AUTS2

Gene set: TIGIT
T cell immunoreceptor with Ig and ITIM domains. This gene encodes a member of the PVR (poliovirus receptor) family of immunoglobin proteins. The product of this gene is expressed on several classes of T cells including follicular B helper T cells (TFH). The protein has been shown to bind PVR with high affinity; this binding is thought to assist interactions between TFH and dendritic cells to regulate T cell dependent B cell responses.[provided by RefSeq, Sep 2009] (NCBI Entrez Gene Database, 201633)
Link: https://ncbi.nlm.nih.gov/gene/201633
